LJP006 MCF10A 24H-radicicol-3.33
Homo sapiens, Enrichr library LINCS L1000 Chem Pert

Set type: genes differentially expressed after treatment with a drug or compound
Resource: https://clue.io/

Up-regulated or higher (178):
ABCG1, ABHD4, ACKR3, ADIRF, AGR2, AHNAK, AKR1B10, AKR1C1, AKR1C2, AKR1C3, APOD, ARL6IP5, ATP1B1, ATP2B1, ATP9A, B3GNT1, BLVRB, BNIP3L, C1QB, CALCOCO1, CALCOCO2, CBLB, CCNG2, CCPG1, CD59,
CDKN1A, CFB, CFD, CLU, COL1A2, COL21A1, COL9A2, CRIP1, CRYAB, CSGALNACT1, CYFIP2, DAG1, DDR1, DEFB1, DLG5, DNAJB2, DSP, EGF, EGFL6, EPHX1, ERBB3, ETFB, FABP4, FAM13A, FAM8A1,
FCGBP, FOXO4, FTH1, FXR1, G6PD, GABARAPL1, GATA3, GBE1, GDF15, GOLGB1, GPC3, GPX3, GSE1, GSN, GSTM3, H1-2, H2AC6, H2BC12, H2BC5, HBB, HLA-DQA1, HLA-E, HMOX1, HOXA5, HSP90B1,
HSPA1A, HSPB8, IDUA, IFI27, ISCU, KCNJ2, KDM5B, KIF2C, KLHL24, KRT19, LAMP2, LGR4, LIMCH1, LMBRD1, LOC100272216, LTBP3, LXN, MAGEA3, MAGED2, MAP1A, MARCHF6, ME1, MLLT11, MYLIP, MYO6,
NDRG1, NFE2L1, NIPSNAP1, NQO1, NR3C1, NRCAM, NUPR1, OPTN, ORAI3, P4HA1, P4HTM, PAK6, PBXIP1, PDCD4, PDIA3, PEG10, PERP, PIK3C2B, PIK3R3, PINK1, PIR, PLAAT3, PLPP3, PLXNB2, PNRC1,
PROM1, PRSS23, PSAP, QPRT, RAP1GAP, RARRES1, RASGRP1, RBP4, RCN1, RETREG1, RIOK3, RNASE1, RPS27L, S100A4, S100P, SAT1, SELENOP, SEMA3C, SLC11A2, SLC16A4, SLC2A1, SLC5A3, SLC67A1, SLC7A7, SPATA20,
SPINT1, SPINT2, SQSTM1, SULT1A1, SULT1A2, SYNE2, TENT5A, TFPI, TGFBR3, TMEM59, TPD52L1, TSC22D3, TSKU, TSPAN13, TTC39A, TXNIP, UCHL1, UCP2, UGDH, USP9X, VAV3, VNN1, VWA5A, WDTC1, WIPI1,
XIST, YPEL5, ZSCAN31

Down-regulated or lower (178):
ABCE1, ABCF2, ADRB2, AK4, AKAP12, ANP32E, AREG, ARHGDIA, ARHGDIB, ATAD2, AURKB, BIRC5, BOP1, BRCA1, BUB1, C1QBP, CAD, CCN1, CCNA2, CCND1, CCNF, CDC20, CDC25A, CDC45, CDC6,
CDCA3, CDCA4, CDK2, CDK4, CDKN3, CENPA, CENPU, CEP55, CHEK1, CHEK2, COTL1, CSE1L, CXCL8, DBF4, DCK, DHFR, DKC1, DLGAP5, DSCC1, DTL, DUSP6, EIF4EBP1, EMG1, EMX2, EREG,
EXO1, EXOSC2, EXOSC8, EZH2, F3, FABP5, FAM216A, FANCG, FEN1, FOSL1, FOXM1, GAL, GART, GEMIN4, GINS1, GINS2, GINS4, GTSE1, HAUS7, HBEGF, HMGA2, HMGB2, HNRNPAB, IFRD2, IGFBP7,
INHBA, KIF14, KIF18B, KIF20A, LBR, LMNB1, LMNB2, LSM7, MAD2L1, MCL1, MCM10, MCM2, MCM3, MCM4, MCM5, MCM6, MCM7, MELK, MICAL2, MRTO4, MT1E, MTHFD1, MYBL1, MYBL2, MYC,
NAV3, NBL1, NCAPG, NDC1, NET1, NOLC1, NOP16, NOP56, NPM3, OIP5, PAICS, PARP2, PDSS1, PFAS, PHLDA1, PLK1, PNP, POLD2, POLE2, POLE3, POLR1E, POLR1G, POLR3G, PPAT, PRIM1,
PRPF4, PSMC3IP, PSPH, PUM3, PUS1, PUS7, RAD51, RANBP1, RFC2, RFC3, RFC4, RMI1, RRM2, RRS1, RUVBL1, S100A2, SERPINB2, SERPINE1, SHCBP1, SIGMAR1, SLC25A15, SLC25A32, SNAI2, SPC25, SPDL1,
SPON1, SPRY2, SRM, SRSF7, STOML2, SUV39H1, TACC3, TDP1, TEAD4, TFPI2, THBS1, TIMM13, TIPIN, TK1, TMEM109, TMEM158, TMEM97, TOP2A, TPX2, TRIB2, TRIP13, TSR1, UCHL5, UPP1, VCAN,
VRK1, ZBTB18, ZWINT
